Gene list: Fumaric acid_LoVo
Species: Homo sapiens
Database: Harmonizome dataset Tahoe Therapeutics Tahoe 100M Perturbation Atlas
Description: Fumaric acid perturbation in LoVo cell line (Tahoe Therapeutics)
Set type: drug perturbation
Association: gene-drug perturbation associations by differential expression of gene following drug perturbation
Measurement: gene expression by RNA-seq

Increased expression (100):
- EEF2 (eukaryotic translation elongation factor 2)
- GPRC5A (G protein-coupled receptor class C group 5 member A)
- KRT8 (keratin 8)
- FAT1 (FAT atypical cadherin 1)
- RPL3 (ribosomal protein L3)
- MYH9 (myosin heavy chain 9)
- HNRNPA1 (heterogeneous nuclear ribonucleoprotein A1)
- FLNB (filamin B)
- MPRIP (myosin phosphatase Rho interacting protein)
- SRRM2 (serine/arginine repetitive matrix 2)
- KRT18 (keratin 18)
- EZR (ezrin)
- ANXA11 (annexin A11)
- TNIP1 (TNFAIP3 interacting protein 1)
- LOC112694756 (uncharaterized LOC112694756)
- ITPRID2 (ITPR interacting domain containing 2)
- EPHA2 (EPH receptor A2)
- ANXA2 (annexin A2)
- HNRNPA2B1 (heterogeneous nuclear ribonucleoprotein A2/B1)
- NCOR2 (nuclear receptor corepressor 2)
- HSPA9 (heat shock protein family A (Hsp70) member 9)
- DSPP (dentin sialophosphoprotein)
- LAMB3 (laminin subunit beta 3)
- NONO (non-POU domain containing octamer binding)
- EEF1A1 (eukaryotic translation elongation factor 1 alpha 1)
- HSPA8 (heat shock protein family A (Hsp70) member 8)
- ACTG1 (actin gamma 1)
- TMSB10 (thymosin beta 10)
- HLA-B (major histocompatibility complex, class I, B)
- EIF4A2 (eukaryotic translation initiation factor 4A2)
- CTBP2 (C-terminal binding protein 2)
- EEF1G (eukaryotic translation elongation factor 1 gamma)
- MGAT5 (alpha-1,6-mannosylglycoprotein 6-beta-N-acetylglucosaminyltransferase)
- PLEC (plectin)
- ACTN4 (actinin alpha 4)
- ESYT2 (extended synaptotagmin 2)
- EIF4B (eukaryotic translation initiation factor 4B)
- MYO5B (myosin VB)
- AKAP13 (A-kinase anchoring protein 13)
- ITGB4 (integrin subunit beta 4)
- MTHFD2 (methylenetetrahydrofolate dehydrogenase (NADP+ dependent) 2, methenyltetrahydrofolate cyclohydrolase)
- ITGA6 (integrin subunit alpha 6)
- SORL1 (sortilin related receptor 1)
- PCBP2 (poly(rC) binding protein 2)
- RPL37 (ribosomal protein L37)
- PPFIBP1 (PPFIB scaffold protein 1)
- ARGLU1 (arginine and glutamate rich 1)
- TBC1D8 (TBC1 domain family member 8)
- KMT2D (lysine methyltransferase 2D)
- MACF1 (microtubule actin crosslinking factor 1)
- AFDN (afadin, adherens junction formation factor)
- PABPC1 (poly(A) binding protein cytoplasmic 1)
- MLEC (malectin)
- YWHAZ (tyrosine 3-monooxygenase/tryptophan 5-monooxygenase activation protein zeta)
- UBE2H (ubiquitin conjugating enzyme E2 H)
- BHLHE40 (basic helix-loop-helix family member e40)
- F3 (coagulation factor III, tissue factor)
- VEGFA (vascular endothelial growth factor A)
- PKM (pyruvate kinase M1/2)
- DNM2 (dynamin 2)
- BCL2L1 (BCL2 like 1)
- TNRC18 (trinucleotide repeat containing 18)
- EWSR1 (EWS RNA binding protein 1)
- SEPTIN2 (septin 2)
- MSI2 (musashi RNA binding protein 2)
- KLF3 (KLF transcription factor 3)
- LDHA (lactate dehydrogenase A)
- SF3B1 (splicing factor 3b subunit 1)
- TRIO (trio Rho guanine nucleotide exchange factor)
- NUMA1 (nuclear mitotic apparatus protein 1)
- RPL23 (ribosomal protein L23)
- JUN (Jun proto-oncogene, AP-1 transcription factor subunit)
- CEMIP (cell migration inducing hyaluronidase 1)
- NR4A1 (nuclear receptor subfamily 4 group A member 1)
- HNRNPH1 (heterogeneous nuclear ribonucleoprotein H1)
- COPG1 (coat protein complex I subunit gamma 1)
- YBX1 (Y-box binding protein 1)
- PRELID2 (PRELI domain containing 2)
- TAF15 (TATA-box binding protein associated factor 15)
- SLK (STE20 like kinase)
- MINK1 (misshapen like kinase 1)
- SLTM (SAFB like transcription modulator)
- TEAD1 (TEA domain transcription factor 1)
- DHX15 (DEAH-box helicase 15)
- PRELID3B (PRELI domain containing 3B)
- OGT (O-linked N-acetylglucosamine (GlcNAc) transferase)
- HLA-C (major histocompatibility complex, class I, C)
- DOCK5 (dedicator of cytokinesis 5)
- SEMA4B (semaphorin 4B)
- CTNND1 (catenin delta 1)
- CD9 (CD9 molecule)
- HNRNPD (heterogeneous nuclear ribonucleoprotein D)
- HNRNPA3 (heterogeneous nuclear ribonucleoprotein A3)
- ANKRD11 (ankyrin repeat domain 11)
- GOLGA3 (golgin A3)
- SREBF2 (sterol regulatory element binding transcription factor 2)
- IGF1R (insulin like growth factor 1 receptor)
- PHLDA1 (pleckstrin homology like domain family A member 1)
- PDXDC1 (pyridoxal dependent decarboxylase domain containing 1)
- SON (SON DNA and RNA binding protein)

Decreased expression (100):
GAPDH HSPA5 HSP90B1 EPS8 RPLP1 SLC7A11 TPT1 TAF1D RPS2 CCSER1 RPS8 SLCO1B3 PDE4D PTPRR CANX ANKHD1 TAS2R14 EREG IARS1 SMCHD1 PARP14 RPS23 CDK13 ITGA2 HSPD1
PPP1CC TAX1BP1 SLCO1B3-SLCO1B7 NCOA7 TMTC2 CCNI RPS27A GOLGA4 PTPRB NAP1L1 BPTF CD55 BTBD9 MYO1E MON2 ERO1A RPL34 RPL32 RPL14 TCF12 GDF15 AP3B1 MTHFD1L RPL5 GCC2
COG5 ARL6IP1 MTDH RPS15 GPHN TBCA RPS24 SLC38A2 SP100 MAN2A1 NIPBL AKAP9 NFE2L2 ANKIB1 RTN3 RIGI DEK PNISR CADPS2 ZC3HAV1 PDIA3 NSD3 PATJ PCDHB16 GOLM2
PHF14 FOXP1 RIMKLB IER3 MAP4 DMGDH GOLGB1 PTPRK PLSCR1 AGR2 TMEM263 IMMP2L RFX3 BRAF ZSWIM6 ZBTB20 CATSPERB RPL4 FBXL17 ZCCHC7 RPL8 RPS11 NF1 USP15 RPS29
